Organism: Homo sapiens
Source: Enrichr library FANTOM6 lncRNA KD DEGs
Set type: genes differentially expressed after knockdown, knockout, mutation or overexpression of the named gene
Resource: https://fantom.gsc.riken.jp/6/

Down-regulated or lower (10):
- BCAS3 (BCAS3 microtubule associated cell migration factor)
- CLASP1 (cytoplasmic linker associated protein 1)
- OSBPL5 (oxysterol binding protein like 5)
- ADAMTS6 (ADAM metallopeptidase with thrombospondin type 1 motif 6)
- PCNX2 (pecanex 2)
- CBR4 (carbonyl reductase 4)
- GRB10 (growth factor receptor bound protein 10)
- ATXN7L2 (ataxin 7 like 2)
- SLC38A6 (solute carrier family 38 member 6)
- LDLRAD3 (low density lipoprotein receptor class A domain containing 3)

Gene set: PCAT6-ASO_G0228288_01-DEGs
